Naproxen_NCI-H2030
Homo sapiens, Harmonizome dataset Tahoe Therapeutics Tahoe 100M Perturbation Atlas

Naproxen perturbation in NCI-H2030 cell line (Tahoe Therapeutics)

Set type: drug perturbation
Association: gene-drug perturbation associations by differential expression of gene following drug perturbation
Measurement: gene expression by RNA-seq

Increased expression (100):
- HSP90AB1 (heat shock protein 90 alpha family class B member 1)
- RPS12 (ribosomal protein S12)
- RPS2 (ribosomal protein S2)
- RPL4 (ribosomal protein L4)
- AKAP12 (A-kinase anchoring protein 12)
- TPM3 (tropomyosin 3)
- AP2B1 (adaptor related protein complex 2 subunit beta 1)
- ERRFI1 (ERBB receptor feedback inhibitor 1)
- WDR43 (WD repeat domain 43)
- EEF1A1 (eukaryotic translation elongation factor 1 alpha 1)
- RNF145 (ring finger protein 145)
- GAPDH (glyceraldehyde-3-phosphate dehydrogenase)
- CRIM1 (cysteine rich transmembrane BMP regulator 1)
- PLOD2 (procollagen-lysine,2-oxoglutarate 5-dioxygenase 2)
- MACF1 (microtubule actin crosslinking factor 1)
- INHBA (inhibin subunit beta A)
- NPM1 (nucleophosmin 1)
- PCBP2 (poly(rC) binding protein 2)
- RPL37A (ribosomal protein L37a)
- HSP90AA1 (heat shock protein 90 alpha family class A member 1)
- RBM39 (RNA binding motif protein 39)
- KTN1 (kinectin 1)
- PRRC2C (proline rich coiled-coil 2C)
- RTN4 (reticulon 4)
- PPP3CA (protein phosphatase 3 catalytic subunit alpha)
- HDGF (heparin binding growth factor)
- TRA2A (transformer 2 alpha homolog)
- EGFR (epidermal growth factor receptor)
- HSPA8 (heat shock protein family A (Hsp70) member 8)
- BCLAF1 (BCL2 associated transcription factor 1)
- RPS17 (ribosomal protein S17)
- SAMD4A (sterile alpha motif domain containing 4A)
- DYNC1H1 (dynein cytoplasmic 1 heavy chain 1)
- PPP1R15A (protein phosphatase 1 regulatory subunit 15A)
- FLNA (filamin A)
- HNRNPA1 (heterogeneous nuclear ribonucleoprotein A1)
- CTNNA1 (catenin alpha 1)
- EIF5B (eukaryotic translation initiation factor 5B)
- EEF2 (eukaryotic translation elongation factor 2)
- KDM3A (lysine demethylase 3A)
- RACK1 (receptor for activated C kinase 1)
- FNDC3B (fibronectin type III domain containing 3B)
- TMSB10 (thymosin beta 10)
- EEF1G (eukaryotic translation elongation factor 1 gamma)
- LMNA (lamin A/C)
- RPS27A (ribosomal protein S27a)
- BHLHE40 (basic helix-loop-helix family member e40)
- CCNL1 (cyclin L1)
- BNIP3L (BCL2 interacting protein 3 like)
- EIF3A (eukaryotic translation initiation factor 3 subunit A)
- SPTBN1 (spectrin beta, non-erythrocytic 1)
- ZFAND3 (zinc finger AN1-type containing 3)
- RPS3 (ribosomal protein S3)
- CMIP (c-Maf inducing protein)
- NAP1L1 (nucleosome assembly protein 1 like 1)
- FLNB (filamin B)
- UTRN (utrophin)
- HNRNPDL (heterogeneous nuclear ribonucleoprotein D like)
- HADHA (hydroxyacyl-CoA dehydrogenase trifunctional multienzyme complex subunit alpha)
- PNN (pinin, desmosome associated protein)
- SRRM1 (serine and arginine repetitive matrix 1)
- IL6 (interleukin 6)
- KIF5B (kinesin family member 5B)
- DNAJC5 (DnaJ heat shock protein family (Hsp40) member C5)
- PAPOLA (poly(A) polymerase alpha)
- NEDD4L (NEDD4 like E3 ubiquitin protein ligase)
- EIF4H (eukaryotic translation initiation factor 4H)
- RPS6 (ribosomal protein S6)
- NACA (nascent polypeptide associated complex subunit alpha)
- PGAM4 (phosphoglycerate mutase family member 4)
- SRRM2 (serine/arginine repetitive matrix 2)
- ANKRD11 (ankyrin repeat domain 11)
- SRGN (serglycin)
- KMT2C (lysine methyltransferase 2C)
- RPL5 (ribosomal protein L5)
- RPL3 (ribosomal protein L3)
- CCL5 (C-C motif chemokine ligand 5)
- KMT2E (lysine methyltransferase 2E (inactive))
- BCAR3 (BCAR3 adaptor protein, NSP family member)
- TUBA1B (tubulin alpha 1b)
- ANP32E (acidic nuclear phosphoprotein 32 family member E)
- RPL37 (ribosomal protein L37)
- THBS1 (thrombospondin 1)
- KDM5B (lysine demethylase 5B)
- NOP58 (NOP58 ribonucleoprotein)
- ARID1A (AT-rich interaction domain 1A)
- NFAT5 (nuclear factor of activated T cells 5)
- TPD52 (tumor protein D52)
- RPL18 (ribosomal protein L18)
- PA2G4 (proliferation-associated 2G4)
- HNRNPU (heterogeneous nuclear ribonucleoprotein U)
- RPL26 (ribosomal protein L26)
- ASH1L (ASH1 like histone lysine methyltransferase)
- SNRNP200 (small nuclear ribonucleoprotein U5 subunit 200)
- NFE2L1 (NFE2 like bZIP transcription factor 1)
- HERC4 (HECT and RLD domain containing E3 ubiquitin protein ligase 4)
- UBAP2L (ubiquitin associated protein 2 like)
- H1-4 (H1.4 linker histone, cluster member)
- TPI1 (triosephosphate isomerase 1)
- PPP2R2A (protein phosphatase 2 regulatory subunit Balpha)

Decreased expression (100):
- PM20D1 (peptidase M20 domain containing 1)
- FTL (ferritin light chain)
- GRAMD1B (GRAM domain containing 1B)
- HSPA5 (heat shock protein family A (Hsp70) member 5)
- LANCL1 (LanC like glutathione S-transferase 1)
- TXNRD1 (thioredoxin reductase 1)
- ITGB1 (integrin subunit beta 1)
- MT2A (metallothionein 2A)
- CYP1B1 (cytochrome P450 family 1 subfamily B member 1)
- RPL23 (ribosomal protein L23)
- HNRNPA2B1 (heterogeneous nuclear ribonucleoprotein A2/B1)
- HSP90B1 (heat shock protein 90 beta family member 1)
- EDIL3 (EGF like and discoidin domains 3)
- RPLP1 (ribosomal protein lateral stalk subunit P1)
- RPL35A (ribosomal protein L35a)
- S100A10 (S100 calcium binding protein A10)
- TFPI2 (tissue factor pathway inhibitor 2)
- NQO1 (NAD(P)H quinone dehydrogenase 1)
- MAP3K20 (mitogen-activated protein kinase kinase kinase 20)
- DOCK4 (dedicator of cytokinesis 4)
- RPS24 (ribosomal protein S24)
- IER3 (immediate early response 3)
- RPL19 (ribosomal protein L19)
- PARD3 (par-3 family cell polarity regulator)
- RPLP0 (ribosomal protein lateral stalk subunit P0)
- FGB (fibrinogen beta chain)
- COXFA4L3 (cytochrome c oxidase associated subunit FA4L3)
- NTN4 (netrin 4)
- ROBO2 (roundabout guidance receptor 2)
- MKLN1 (muskelin 1)
- EIF4A2 (eukaryotic translation initiation factor 4A2)
- TPT1 (tumor protein, translationally-controlled 1)
- P4HB (prolyl 4-hydroxylase subunit beta)
- PITPNC1 (phosphatidylinositol transfer protein cytoplasmic 1)
- ARL6IP1 (ARL6 interacting reticulophagy regulator 1)
- CANX (calnexin)
- MYL12B (myosin light chain 12B)
- MYOF (myoferlin)
- IGF2 (insulin like growth factor 2)
- MCL1 (MCL1 apoptosis regulator, BCL2 family member)
- RHEB (Ras homolog, mTORC1 binding)
- RPL38 (ribosomal protein L38)
- TFPI (tissue factor pathway inhibitor)
- VDAC1 (voltage dependent anion channel 1)
- PDIA3 (protein disulfide isomerase family A member 3)
- RAB1A (RAB1A, member RAS oncogene family)
- OSMR (oncostatin M receptor)
- SF3B2 (splicing factor 3b subunit 2)
- AP1G1 (adaptor related protein complex 1 subunit gamma 1)
- FGG (fibrinogen gamma chain)
- WWOX (WW domain containing oxidoreductase)
- CALM1 (calmodulin 1)
- SLC7A11 (solute carrier family 7 member 11)
- ARL5B (ARF like GTPase 5B)
- IMMP2L (inner mitochondrial membrane peptidase subunit 2)
- ECT2 (epithelial cell transforming 2)
- PTP4A1 (protein tyrosine phosphatase 4A1)
- POLR2A (RNA polymerase II subunit A)
- TNPO1 (transportin 1)
- RPS11 (ribosomal protein S11)
- BPNT2 (3'(2'), 5'-bisphosphate nucleotidase 2)
- HBP1 (HMG-box transcription factor 1)
- BPTF (bromodomain PHD finger transcription factor)
- MT1X (metallothionein 1X)
- FAM107B (family with sequence similarity 107 member B)
- HNRNPD (heterogeneous nuclear ribonucleoprotein D)
- NCOA7 (nuclear receptor coactivator 7)
- H1-0 (H1.0 linker histone)
- UMAD1 (UBAP1-MVB12-associated (UMA) domain containing 1)
- RAD21 (RAD21 cohesin complex component)
- ANKRD12 (ankyrin repeat domain 12)
- TM9SF3 (transmembrane 9 superfamily member 3)
- GSTP1 (glutathione S-transferase pi 1)
- MAPK8 (mitogen-activated protein kinase 8)
- ANXA2 (annexin A2)
- SOD2 (superoxide dismutase 2)
- ACTR2 (actin related protein 2)
- RTN3 (reticulon 3)
- KLF6 (KLF transcription factor 6)
- SLC4A7 (solute carrier family 4 member 7)
- TDP2 (tyrosyl-DNA phosphodiesterase 2)
- PRKDC (protein kinase, DNA-activated, catalytic subunit)
- PDE4D (phosphodiesterase 4D)
- RPS20 (ribosomal protein S20)
- TMEM170A (transmembrane protein 170A)
- HP1BP3 (heterochromatin protein 1 binding protein 3)
- ANXA5 (annexin A5)
- GLG1 (golgi glycoprotein 1)
- ANKRD13C (ankyrin repeat domain 13C)
- LRMDA (leucine rich melanocyte differentiation associated)
- SPDYA (speedy/RINGO cell cycle regulator family member A)
- EFNA5 (ephrin A5)
- CDC27 (cell division cycle 27)
- NSUN6 (NOP2/Sun RNA methyltransferase 6)
- NPR2 (natriuretic peptide receptor 2)
- NFKBIA (NFKB inhibitor alpha)
- TBL1XR1 (TBL1X/Y related 1)
- CYB5B (cytochrome b5 type B)
- RICTOR (RPTOR independent companion of MTOR complex 2)
- ACSL4 (acyl-CoA synthetase long chain family member 4)
